Organism: Homo sapiens
Source: Harmonizome dataset LINCS L1000 CMAP Chemical Perturbation Consensus Signatures
Set type: small molecule perturbation
Association: gene-small molecule associations by differential expression of gene following small molecule perturbation
Measurement: gene expression by L1000 assay

Increased expression (192):
SMC3, CLASRP, TRIM44, ST3GAL1, ANKMY1, FOXA2, CHST2, DUSP6, S100A6, MAGEF1, STAT5A, SLC20A1, SETBP1, SMURF1, C2orf68, AQP6, TGOLN2, TFPI, PLPP2, COL6A1, ESF1, SPRY1, GPKOW, NAA15, TEC,
DYNC1LI2, FOXI1, LRP5L, WDR59, LY75, TTC28, CHST1, CNKSR1, NTS, MAPK8IP3, IGFBP1, NAV2, STX6, IL27RA, SLC29A2, ARID1A, PRDM5, OPA1, UXT, PXN, NT5E, KISS1, GNA11, INTS9, NEMF,
EDC4, CRTAP, CST1, LAPTM4B, TSKU, CEP170, CACNG5, COL1A1, RBL2, MFHAS1, AVL9, SCARF1, ECT2, CDC50A, TMEM109, TENM4, TXNRD1, SEC14L1, PTPN12, ETV1, ITGA4, OR2F1, CUL7, NABP1, SFTPB,
LEPR, LMF1, SUGP2, YES1, NID2, SRSF4, STAG2, PPP4R1, SENP6, PDS5A, ATP6V0A4, VEGFC, INPPL1, CALCA, PAFAH1B1, RPAP3, GIMAP6, TRIO, WDR77, ADARB1, MUC1, NF1, ETV5, PLXNA1, CPPED1,
NCOR1, CD248, NMT1, TACR1, DOCK9, PLCB4, SEPTIN9, KMT5B, SF3A3, GBF1, RAB7A, PTP4A2, WSCD2, PAM, PTPN4, PARP1, LRP6, PPP2CB, ACSM3, GTPBP4, TMEM43, CBX5, HIP1, SRRM2, JUN,
SIX2, DENND4A, EXOC2, PCOLCE, MECP2, NMBR, ZNF318, MOGS, GABRB3, HARS2, SZT2, RSF1, KIF3B, MAN1C1, SLC39A8, TNS2, RASA2, SKIC3, U2SURP, CUL9, DUSP4, CHD4, EIF4A2, BBS1, EPS15,
CSN2, CST4, COL6A3, PDE6B, LRCH3, ELAC2, BACE1, AMOTL2, ADD2, ITPR3, BCL3, DPYD, TFPI2, TRAF5, ZNF532, ARMCX2, SPART, PICALM, ACAD8, HNRNPA3, MET, LMO7, EMSY, BAIAP2L2, GMCL1,
LPIN2, NEAT1, ITGB5, MOCOS, KIF2A, AZF1, TRAF3IP2, CTSL, ELK3, CEP192, BTN2A1, LMNA, GRAMD4, RNF44, TMEM120B, VPS52, TNFRSF25

Decreased expression (235):
GID8 ZNF16 DCXR VAPB BNIP1 CYP46A1 GFUS GCAT CDCA4 RAD51 CEBPA P2RX2 OAZ1 GRM2 TYROBP MRPS11 MAGEB2 MYBPC1 SIVA1 MARCHF2 TSLIG2 GPRASP3 POLR2D MMP11 AP3S1
KIF18A SEC61A2 SKA1 SULT4A1 PTCRA SLC25A23 ACOT7 REEP2 VIPR2 MYCNOS TRAIP LGALSL GLRX5 PTMA MGAT1 NCAPH2 TUSC2 HIF3A SLC8B1 FANCC ASMT DOLPP1 SPC25 CENPA GNAI2
NUDT2 BLNK CDC6 TMA7 EXO1 RPS9 TRNAU1AP WDR76 GTF2A1 SHCBP1 ANGPT4 COPE ORC1 ACOT8 PLP1 ATOX1 NDC1 CENPO SCNM1 EIF5A2 RUNDC3B RADX TOMM22 VAMP5 NANS
COX6A2 MYBL2 SERPINA3 RBMXL2 MYT1L RAB30 NOL12 S100A14 CACNA2D3 GNAO1 SNX10 HOXB13 UFD1 WDR25 TMED3 CHCHD7 ZMAT5 NHEJ1 SERF2 SLURP1 DONSON PPP6C RWDD2A SSR4 NEURL1
KLK15 SCTR ZSCAN12 PKMYT1 NDUFA3 DYRK4 SLC2A8 MYBPC3 TMEM38B MAPKAPK3 ASB7 ATAD2 CYP21A2 ADRA2B L1CAM FNDC4 NDUFB8 LY6D KLHL1 ABCG4 INHA TPSG1 POLR2F CRYBB2 TBX10
HRK BAD KITLG ETHE1 PSPH ADAMTS13 LRRFIP2 NFKBIB GUK1 YIPF1 RPUSD2 CHAF1B ARR3 OIP5 CT55 TTC1 IGFLR1 PRR34 LDB3 SEMA6C JADE3 SLC31A2 ERO1B ATP2B3 TUFT1
MT3 RIMS3 FER H1-3 SNAP29 ZNF215 DEF8 CPA4 SDHAF1 SPINT3 BLM POLR2J TMEM160 UBE2NL PSMD8 SFMBT1 GREB1L GPR4 HTR4 TEDC2 CARD8 OSER1 MXD3 UQCR11 ITPKA
BBS7 TCL1A BORA EFNA3 NSUN3 LIN7B HPSE TACO1 CASZ1 NR2C2 CYB561D2 SLC7A10 CRADD ATG12 MED9 DLX2 NDUFB7 STX7 SMU1 PCNT POLR3F PDZD2 JPT1 HNRNPC PCLO
LYPD3 ISG15 PSD RBM6 THBS1 TTC39A RBBP5 CWH43 AP4S1 UROS ZNF79 MADCAM1 NCAPG PTGES3 NT5DC2 NKX2-5 C3orf52 BBLN ORC3 PITX3 CDKL2 BRCA1 CDKN1C TIMM10 PSPN
TRIM36 MOB3B ZNF35 TOX4 TUBB4A NKAIN1 CDCA3 CSDC2 RPS14P3 ASNSD1

Gene list: BRD-K50177754
